Genes Changed In HD Vs Normal APCs GSE105041
Homo sapiens, Enrichr library HDSigDB Human 2021

Study: GSE105041
Set type: gene signatures collected for Huntington's disease research
Resource: https://www.hdinhd.org/

Genes (1654):
AASS, ABCA1, ABHD14B, ABHD4, ABI3, ABLIM1, ACAP1, ACCS, ACP3, ACP6, ACTG2, ACTN2, ACVR1C, ADAM23, ADAM28, ADAM32, ADAMTS10, ADAMTS19, ADAMTS4, ADAMTS8, ADAMTSL4, ADAP2, ADCY1, ADCY7, ADCY8,
ADGRG6, ADORA2B, ADPRH, ADRA2A, ADRB2, ADTRP, AFAP1L2, AFF2, AGA, AGAP2, AGMO, AGPAT5, AHCYL2, AHRR, AJAP1, AK4, AK4P3, AKAP12, AKAP9, AKR1C1, AKR1C2, AKR1C3, AKR1C4, ALCAM, ALDH1B1,
ALDOA, ALDOC, ALG10, ALG10B, ALOX5AP, AMACR, AMH, AMIGO2, AMZ1, ANG, ANGPT2, ANGPTL7, ANK1, ANKDD1B, ANKLE1, ANKRD35, ANKRD53, ANKRD6, ANKRD65, ANO5, ANXA11, ANXA2, ANXA2P2, ANXA8, ANXA8L1,
AOAH, AP3B2, APBA1, APBA2, APC, APLN, APOC1, APOL6, ARC, ARF4, ARFGEF3, ARG2, ARHGAP12, ARHGAP21, ARHGAP30, ARHGAP36, ARHGDIB, ARHGEF16, ARHGEF26, ARHGEF37, ARHGEF5, ARHGEF9, ARID3C, ARK2C, ARL14EPL,
ARL4A, ARNT2, ASAP1, ASIC1, ASIC2, ASNS, ASPA, ASPRV1, ASS1, ATAD5, ATOH8, ATP10A, ATP11A, ATP13A2, ATP13A5, ATP1A4, ATP1B4, ATP2A1, ATP2B3, ATP6AP2, ATP8A2, ATP8B3, ATP9A, AUTS2, AVIL,
AXIN2, B3GALT2, B3GALT5, B3GNT5, B4GALT1, BABAM2, BACE2, BACH2, BAHCC1, BAZ2B, BBOF1, BCHE, BCL2A1, BEAN1, BEGAIN, BEND4, BEST1, BEX3, BEX4, BHLHE22, BHLHE40, BICD1, BIRC7, BMP1, BMP4,
BMP6, BOC, BORCS8-MEF2B, BRCA1, BRCA2, BRICD5, BRSK2, BST1, BTC, BUB1B-PAK6, C1QL3, C1QTNF3, C8G, CA10, CA8, CABYR, CACNA1I, CACNA2D1, CACNA2D3, CADPS, CADPS2, CALCA, CALHM6, CALY, CAMKK1,
CAPRIN2, CAPSL, CARD6, CARMIL1, CASKIN1, CASP4, CASP5, CASP8AP2, CASQ1, CAV2, CAVIN4, CBFA2T3, CBLN3, CCDC110, CCDC121, CCDC136, CCDC163, CCDC169-SOHLH2, CCDC200, CCDC30, CCDC80, CCDC88A, CCDC88C, CCIN, CCL11,
CCL13, CCL2, CCL5, CCL8, CCN1, CCN5, CCNE2, CCP110, CCPG1, CCZ1, CCZ1B, CD274, CD37, CD44, CD72, CD82, CD9, CD96, CD99L2, CDC42BPG, CDC42EP4, CDC50B, CDH10, CDH24, CDH3,
CDKL4, CDKN1C, CDS1, CEBPZOS, CELF4, CENPF, CEP126, CEP162, CERKL, CERT1, CES3, CFAP251, CFAP300, CGB1, CGB2, CGB3, CGB5, CGB7, CGB8, CH25H, CHAC1, CHCHD2, CHCHD2P9, CHGB, CHI3L1,
CHML, CHMP1B2P, CHMP4C, CHN2, CHPT1, CHRD, CHRNA5, CHST15, CHST2, CHST5, CHST6, CHSY3, CHURC1-FNTB, CIITA, CILP, CITED2, CLCN2, CLDN1, CLDN16, CLDN6, CLEC18A, CLEC18B, CLEC18C, CLEC3B, CLIC3,
CLIC5, CLVS2, CMAHP, CMPK2, CMTM8, CNIH2, CNKSR3, CNTF, CNTN1, CNTN4, CNTN6, CNTNAP2, CNTNAP3, CNTNAP3B, CNTNAP3C, COBL, COL11A1, COL17A1, COL25A1, COL4A1, COL4A2, COL4A4, COL5A1, COL5A2, COL6A6,
COL8A1, COL9A3, COLGALT1, COMT, CORIN, CORO2A, CORO2B, CPA4, CPEB2, CPN2, CPNE5, CPS1, CPT1A, CPVL, CPXM1, CPXM2, CRACD, CRACR2B, CRTAC1, CRYBB1, CSF1, CSF1R, CSF2, CSF2RA, CSPG4,
CSRP1, CSRP3, CST7, CTH, CTNNAL1, CTSW, CYFIP2, CYP11A1, CYP26A1, CYP26B1, CYP2D6, CYP2D7, CYP2S1, CYP39A1, CYP4F11, CYP4F12, CYP4F2, CYSRT1, CYTH4, DAB1, DACH1, DACT1, DAPK1, DAPK2, DBNDD1,
DCAF12L1, DCAF12L2, DCBLD1, DCDC2B, DCLK1, DCT, DDIT4, DDX25, DEGS2, DENND1C, DENND5B, DEPP1, DEPTOR, DES, DGAT2, DGKK, DHFR, DHFR2, DHRS3, DISP2, DLEU7, DLL1, DLX5, DMBT1, DMGDH,
DMKN, DMRTA2, DMTN, DNAH9, DNAJC12, DNAJC15, DNASE1L2, DNMBP, DNMT3A, DOC2B, DOCK4, DOCK9, DOK6, DPF3, DPP4, DQX1, DRAXIN, DRC11, DRC4, DRD1, DSC1, DSC2, DSG2, DST, DTX2,
DUOX2, DUSP14, DUSP4, DYNC1I1, DYNC2H1, DYSF, ECE2, ECSCR, ECT2L, EDAR, EDIL3, EEF2KMT, EFHB, EFNB2, EFR3B, EFS, EGFL6, EGFR, EGLN3, EHD4, EIF4EBP1, EIF5A, EIF5AL1, ELFN1, ELFN2,
ELL2, EMB, EML1, EMX1, EN1, ENC1, ENO3, ENPP4, ENPP5, EOMES, EPB41L4A, EPCAM, EPHA3, EPHX2, EPS8, EPS8L2, EPYC, ERAS, ERMN, ERP27, ESPN, ESRP1, ESRP2, ETS2, EVI2A,
EVI2B, EXOC3L1, EXPH5, EXTL1, F8, FABP4, FABP5, FABP5P3, FABP6, FAHD2A, FAHD2B, FAIM, FAM110C, FAM124A, FAM131B, FAM161A, FAM162A, FAM184B, FAM229A, FAM43A, FAM78A, FAM78B, FAM86B1, FAM86B2, FBN2,
FBXL16, FBXL22, FBXL8, FBXO15, FBXO39, FBXW4, FEM1C, FERMT1, FGF22, FGFR1, FGFR4, FHOD3, FILIP1, FJX1, FKBP5, FKBP7, FLNC, FLRT2, FMNL1, FMNL2, FMO3, FNDC1, FNDC11, FNTB, FOXD1,
FOXD4, FOXD4L1, FOXD4L3, FOXD4L4, FOXD4L5, FOXD4L6, FOXS1, FRAS1, FRK, FRMD3, FRMPD4, FRYL, FSD1L, FSIP2, FTSJ1, FTX, FUT4, FUT9, FZD4, FZD6, FZD7, G0S2, GAB1, GABBR2, GABRA2,
GABRA3, GABRB2, GADD45B, GALC, GALNT13, GALNT18, GALNT3, GALNT6, GAPDH, GARNL3, GARS1, GAS5, GAS6, GASK1B, GATA2, GDAP1, GDF6, GDF9, GEM, GEMIN7, GFRA1, GINS1, GJA5, GJB2, GJB6,
GJC2, GLIS2, GLIS3, GLP2R, GLRB, GNA14, GNG11, GOLGA7B, GOPC, GPC2, GPC5, GPR132, GPR153, GPR18, GPR20, GPR61, GPR68, GPR85, GPR87, GPRIN2, GPRIN3, GPSM3, GPX8, GRAMD2A, GRAMD2B,
GRAP, GRAPL, GRB10, GRB14, GRIA4, GRIN2A, GRIN2B, GRM1, GSAP, GSE1, GSN, GSTA1, GSTA2, GSTA3, GSTA5, GSTM3, GSTT2, GSTT2B, GVINP1, H2AJ, H2BC18, H4C1, H4C11, H4C12, H4C13,
H4C14, H4C15, H4C16, H4C2, H4C3, H4C4, H4C5, H4C6, H4C8, H4C9, HACD4, HAPLN1, HAPLN4, HAX1, HBEGF, HCCS, HCK, HCST, HDAC9, HDC, HELLS, HEPHL1, HERPUD1, HES2, HHAT,
HIC1, HIVEP3, HLA-DMA, HLA-DMB, HLA-DOB, HLA-DQB1, HLA-DQB2, HM13, HMX2, HMX3, HOMER2, HOTAIRM1, HOXA-AS3, HOXA1, HOXA3, HOXA4, HOXA5, HOXA6, HOXA7, HOXB6, HOXB9, HOXC4, HOXC5, HOXC6, HOXC8,
HPCAL4, HPSE, HRH2, HSD17B6, HSDL2, HSF2BP, HSPA12A, HSPA1L, HSPA2, HSPB6, HSPB7, HSPB8, HTR1D, HTRA3, HUNK, HVCN1, HYDIN, HYLS1, IAH1, ICA1, ICAM1, ICOSLG, IFITM10, IGFBP3, IGFL2,
IGFL3, IGFL4, IGLON5, IGSF9B, IL12RB1, IL13RA1, IL17RB, IL17RD, IL17RE, IL1RAP, IL20RB, IL27RA, IL2RB, IL4I1, IL7R, ILDR2, INHBE, INKA2, INSC, INSIG1, IPCEF1, IPO9, IQANK1, IQCN, IRX1,
ISL1, ISLR, ISM2, ITGA11, ITGA4, ITGAM, ITGB2, ITGB5, ITGB6, ITIH3, ITIH5, ITK, ITPR3, ITSN1, JAK3, JAZF1, JCHAIN, JDP2, JMJD6, JPH2, KANK4, KAT2B, KAZN, KCNA2, KCNA3,
KCNA6, KCND1, KCND2, KCNE4, KCNH1, KCNH5, KCNIP1, KCNJ15, KCNJ2, KCNJ5, KCNMB1, KCNS1, KCTD11, KCTD14, KDR, KIAA0408, KIAA1217, KIAA1671, KIF16B, KIF1B, KIF26A, KIF26B, KIF5C, KIF6, KIRREL2,
KISS1, KIZ, KLC3, KLF10, KLF14, KLF17, KLHL23, KLHL31, KLRD1, KMT2C, KNTC1, KRABD5, KRT18, KRT4, KRT5, KRT7, KRT8, KRT81, KRT83, KRT85, KRT86, KSR1, KSR2, L1TD1, LACTB,
LAMA1, LAMA2, LAMA3, LAMC2, LAMC3, LAMP3, LANCL3, LAPTM5, LBH, LCP1, LCP2, LDB2, LDB3, LDLR, LDLRAD3, LEF1, LFNG, LGALS8, LGI1, LGMN, LGR5, LGR6, LHB, LHFPL1, LHX1,
LHX2, LHX9, LIFR, LIMD1, LIMS2, LIN7A, LINGO2, LIPT2, LMCD1, LMF1, LMO2, LMOD1, LNX1, LOXL4, LPAR2, LPAR5, LPCAT2, LRATD1, LRATD2, LRMDA, LRP4, LRRC19, LRRC24, LRRC34, LRRC56,
LRRCC1, LRRN3, LRRTM4, LSR, LTB, LTB4R2, LUM, LY6G5C, LY75, LY75-CD302, LYPD6, LYSMD2, LYST, LZTS1, MACROD1, MAF, MAGED1, MAGI3, MALT1, MAML3, MAMLD1, MAP1B, MAP1LC3B, MAP1LC3B2, MAP3K1,
MAP3K7CL, MAP3K8, MAPK15, MARK1, MARS1, MAST1, MATN3, MATN4, MBOAT1, MCC, MCTP2, MDGA1, MDGA2, ME1, MED14, MEF2B, MEF2C, MEI1, MEIS3, MEIS3P1, MEIS3P2, MEOX1, MEST, METTL26, MFAP2,
MFAP4, MFAP5, MGST1, MGST2, MID1IP1, MIF, MIR22HG, MLH3, MMP10, MMP14, MMP19, MMP24, MMP28, MMP9, MMRN2, MOK, MOV10L1, MPP7, MSANTD3-TMEFF1, MSMP, MSR1, MT1X, MT2A, MTARC1, MTCL1,
MTCL3, MTHFD2, MTLN, MTMR4, MUC4, MYBL1, MYDGF, MYH11, MYL10, MYL12A, MYL12B, MYL2, MYL7, MYL9, MYLK2, MYO18B, MYO3A, MYO5C, MYOM1, MYOM3, MYRF, MZT2A, MZT2B, NANOS1, NANS,
NAV2, NBDY, NCEH1, NCF2, NCKAP5, NCOA2, NDRG2, NDST1, NDST3, NDUFA12, NDUFAF2, NDUFB11, NEFM, NEK10, NEK6, NEK7, NETO1, NETO2, NEURL3, NFIB, NINJ2, NIPAL1, NIPAL2, NIPAL4, NKAIN2,
NKX2-1, NKX2-2, NKX3-1, NKX6-1, NLGN1, NLRX1, NMRAL1, NNMT, NOMO1, NOMO2, NOMO3, NOS2, NOS3, NPB, NPC2, NPTXR, NPY1R, NPY4R, NPY4R2, NR3C2, NR4A3, NR5A2, NRBF2, NRCAM, NRK,
NSUN5, NSUN5P2, NT5DC1, NTF3, NTN3, NTN5, NTNG1, NTRK2, NUCB2, NUDT18, NUP62CL, NUPR1, NUTM2A, NUTM2B, NUTM2D, NUTM2E, NUTM2F, NUTM2G, NXF3, NXPH3, NYAP1, OAS3, OCIAD2, OCLN, ODAD2,
OGN, OLAH, OLFM2, OMD, OPLAH, OR2L13, OSCAR, OTOG, OTOGL, OTUD3, P2RX1, P2RX5, P3H1, P3H4, P4HA2, P4HA3, PABIR2, PACSIN3, PADI1, PAK6, PALD1, PALMD, PAPPA2, PAQR5, PARM1,
PARP11, PARVG, PAXBP1, PBDC1, PCDH10, PCDH11X, PCDH11Y, PCDH15, PCDH8, PCDHA11, PCDHA3, PCDHA5, PCDHA6, PCDHA7, PCDHA8, PCDHA9, PCDHB1, PCDHB13, PCDHB15, PCDHB16, PCDHB4, PCDHB6, PCDHB8, PCDHGA12, PCDHGA6,
PCDHGB8P, PCED1B, PCK2, PCLO, PCSK1, PCSK1N, PCSK5, PCSK9, PCTP, PDE10A, PDE11A, PDE2A, PDE4A, PDE6A, PDE6C, PDGFC, PDP1, PDZD2, PDZD4, PEG10, PELI2, PER3, PERP, PGBD5, PGK1,
PGM1, PHF11, PHF21B, PHGDH, PHIP, PHKA2, PHLDA1, PIDD1, PIEZO2, PIK3AP1, PINLYP, PITPNC1, PIWIL4, PJA1, PKDCC, PKIB, PKNOX2, PKP1, PKP2, PLA2G4C, PLAU, PLCD3, PLCE1, PLCG2, PLEK2,
PLEKHG1, PLEKHN1, PLK5, PLOD2, PLP2, PLPPR3, PLPPR4, PLXDC2, PLXNA4, PLXNB3, PLXND1, PMAIP1, PMM2, PODNL1, PODXL2, POLQ, POMK, POU2F2, POU2F3, PPFIA2, PPIC, PPME1, PPP1R13B, PPP1R13L, PPP1R3C,
PPP4R4, PRDM1, PRDX4, PRELP, PREX2, PRG4, PRICKLE1, PRICKLE2, PRICKLE3, PRKCE, PRKCG, PRKCH, PRLR, PROCA1, PROM1, PRORSD1P, PRR15, PRRG1, PRRG4, PRRT2, PRSS22, PRSS33, PRSS35, PRTG, PSAT1,
PSCA, PSD3, PSD4, PTCH1, PTER, PTGDR2, PTGDS, PTGR1, PTHLH, PTK7, PTN, PTPN22, PTPN3, PTPRB, PTPRG, PTPRH, PTPRR, PUDP, PWWP3B, PXDN, PXYLP1, PYCR1, PYGM, PYROXD2, QPCT,
RAB15, RAB37, RAB39A, RAC2, RAD52, RAD54B, RADIL, RAMP3, RANBP2, RAP1GAP2, RAPGEF3, RAPGEF5, RARRES1, RASGEF1A, RASGRF2, RASGRP2, RASGRP3, RASSF5, RASSF7, RBCK1, RBFOX1, RBKS, RBL1, RBM20, RBM44,
RBMS3, RBMX, RCAN1, RCAN2, REM1, REPS1, REPS2, RERG, REV3L, RFFL, RFLNA, RFPL4B, RGR, RGS16, RGS17, RGS18, RGS20, RGS9, RHBDF2, RHBDL1, RHCE, RHD, RHOH, RHOJ, RIMBP3,
RIMBP3B, RIMBP3C, RIMS1, RIPPLY3, RLBP1, RMI2, RNASEL, RNASET2, RNF112, RNF113A, RNF125, RNF135, RNF152, RNF168, RNF19A, ROPN1, ROPN1B, ROS1, RPH3AL, RPRM, RPS6KA2, RPS6KA6, RRAD, RSKR, RSPH10B,
RSPH10B2, RSPH3, RTL3, RTN1, RUNDC3B, RUSC2, RXFP1, S100A14, S100A5, S1PR5, SAA1, SAA2, SACK1B, SACK1H, SACS, SALL3, SAMD11, SARS1, SATB2, SAXO4, SCARF1, SCART1, SCEL, SCN11A, SCN2B,
SCN7A, SCN9A, SCX, SEC61G, SELENOV, SEMA3D, SEMA3F, SEMA4A, SEMA4D, SEMA5A, SEMA6A, SEMA6C, SEMA7A, SENP7, SERPINB9, SERPINE2, SERPINH1, SFRP5, SFXN5, SH2D2A, SH2D4A, SH3BP5, SH3GL3, SH3TC2, SHANK2,
SHC2, SHISA2, SHISAL1, SHROOM4, SHTN1, SIK1, SIPA1L2, SIRT4, SIX1, SIX6, SKAP2, SLC12A7, SLC13A5, SLC15A5, SLC16A3, SLC16A5, SLC16A7, SLC18A1, SLC19A3, SLC1A1, SLC22A15, SLC22A23, SLC25A21, SLC25A29, SLC26A1,
SLC28A3, SLC29A1, SLC2A14, SLC2A3, SLC30A2, SLC35E2A, SLC35E2B, SLC3A2, SLC43A3, SLC4A11, SLC4A4, SLC5A10, SLC5A4, SLC60A1, SLC6A16, SLC6A9, SLC7A5, SLC7A7, SLC9A7, SLCO2A1, SLCO4C1, SLF1, SLF2, SLFN11, SLFN13,
SLITRK1, SLX1A, SLX1B, SMAD9, SMCO4, SMPDL3A, SMPDL3B, SMYD3, SNAP25, SNCG, SNHG15, SNHG5, SNN, SNX16, SOCS6, SOHLH2, SORCS3, SORL1, SP6, SPAG1, SPAG4, SPART, SPATA13, SPATA46, SPATA6,
SPC24, SPDYE4, SPINK1, SPINK5, SPINT2, SPIRE1, SPIRE2, SPMAP2L, SPMIP1, SPNS3, SPON1, SPRY2, SPRY4, SPRYD3, SPRYD7, SPTB, SPTBN5, SPTLC3, SPX, SRCIN1, SRGAP1, SRGAP2, ST3GAL5, ST6GAL2, ST8SIA2,
STAC, STAG3, STARD8, STARD9, STC2, STYXL2, SUGCT, SULT1C3, SULT1C4, SULT1E1, SUSD2, SUSD3, SUSD4, SV2C, SYCP3, SYK, SYN3, SYNDIG1, SYNE2, SYNJ1, SYNJ2, SYNM, SYNPO, SYNPO2, SYT1,
SYT10, SYT13, SYT14, SYT15, SYT15B, SYT6, TACR1, TACR2, TACSTD2, TAGLN, TAX1BP3, TBC1D2, TBX10, TCEA3, TCEAL8, TCEAL9, TEC, TENM2, TESMIN, TFPI2, TGFBI, THRB, TIAM1, TIAM2, TIE1,
TIMELESS, TIMP3, TIMP4, TIPE3, TLL1, TLR5, TLX2, TM4SF1, TM6SF1, TMC3, TMC4, TMC7, TMED9, TMEFF1, TMEM106A, TMEM143, TMEM144, TMEM184A, TMEM220, TMEM233, TMEM267, TMEM35B, TMEM37, TMEM47, TMPRSS2,
TNF, TNFRSF10A, TNFRSF10B, TNFRSF10C, TNFRSF10D, TNFRSF8, TNFSF12, TNFSF12-TNFSF13, TNFSF18, TNFSF9, TNIK, TNIP3, TNNI3, TNR, TNRC6A, TNS1, TOX, TP53I11, TP63, TPD52, TPD52L1, TPI1, TPK1, TPM1, TPST2,
TRANK1, TREML2, TRIB2, TRIM36, TRIM43, TRIM43B, TRIM49, TRIM49B, TRIM49C, TRIM49D1, TRIM49D2, TRIM51, TRIM51G, TRIM6, TRIM64, TRIM64B, TRIM64C, TRIM66, TRIM71, TRIM77, TRPC4, TRPC5, TRPM2, TSHZ2, TSPAN11,
TSPAN8, TSPEAR, TSSK4, TTC32, TTC41P, TTC9, TTLL6, TTPA, TUBB6, TUFT1, TVP23A, TXLNB, TXNIP, TXNRD2, TYRP1, TYW1, TYW1B, UBASH3B, UBD, UBQLN2, UBXN10, UCP1, UGT8, ULBP1, ULBP2,
ULBP3, UNC5B, UNC5C, UNC5D, URAHP, USP25, USP6NL, VEGFC, VSIG8, VSTM2L, VSTM5, VWA2, VWA3B, VWC2, VWDE, VWF, WDFY2, WDR17, WEE1, WHAMM, WNK3, WNK4, WNT10A, WNT4, WNT8B,
WT1, WT1-AS, XAF1, XBP1, XDH, XIRP1, XK, XRCC2, XYLT2, YARS1, YBX2, YIF1A, YIPF2, ZBTB20, ZC3H12B, ZDBF2, ZDHHC11, ZDHHC11B, ZFAND1, ZFAS1, ZFHX4, ZFP2, ZFP57, ZGRF1, ZHX2,
ZIK1, ZKSCAN7, ZNF107, ZNF117, ZNF160, ZNF208, ZNF239, ZNF274, ZNF281, ZNF334, ZNF347, ZNF354C, ZNF367, ZNF385B, ZNF397, ZNF454, ZNF471, ZNF474, ZNF486, ZNF490, ZNF493, ZNF503, ZNF506, ZNF512, ZNF595,
ZNF600, ZNF605, ZNF606, ZNF608, ZNF665, ZNF670, ZNF679, ZNF708, ZNF716, ZNF718, ZNF722, ZNF726, ZNF728, ZNF729, ZNF732, ZNF735, ZNF780A, ZNF780B, ZNF804A, ZNF827, ZNF852, ZNF878, ZNF879, ZNF880, ZNF90,
ZNF91, ZNF99, ZPLD1, ZSWIM4
